# CRCGN009_HEPG2_24H:A24

Organism: Homo sapiens
Source: Harmonizome dataset Carcinogenome Chemical Perturbation Carcinogenicity Signatures
Set type: small molecule perturbation
Association: gene-small molecule perturbation associations by differential expression of gene following small molecule perturbation
Measurement: gene expression by L1000 assay

methyl parathion 1.25 um perturbation at 24 h in HEPG2 (Carcinogenome)

Increased expression (34):
GSTZ1 RPP38 E2F2 UBQLN2 PNKP MSRA CBR3 NR1H2 NOSIP CCL2 MAP7 HLA-DMA LOC122526780 KLHL9 WDR7 GARRE1 GPATCH8 PACSIN3 PHKA1 NOL3 SRC SPTAN1 NUDT9 BAHCC1 LYSET
CDC45 SNX7 SAC3D1 RANGRF MAST2 NFKBIA CKM SLN PAEP

Decreased expression (30):
OXA1L, CSK, CD320, HERPUD1, PEG10, LDHD, TWF2, GNAS, NT5DC2, CRELD2, HMGCS1, FBXL12, SYNGR3, NR2F6, FBXO7, INA, DNAJB6, CHIC2, TRAPPC6A, PPOX, COG7, FIS1, TARBP1, MTMR14, TRAP1,
EIF5, TAGLN2, TAF4B, CYP4B1, CCNH
